Set: CRCGN016_MCF10A.WT.HP_24H:K01
Species: Homo sapiens
Database: Harmonizome dataset Carcinogenome Chemical Perturbation Carcinogenicity Signatures
Description: phthalamide 100.3 um perturbation at 24 h in MCF10A.WT.HP (Carcinogenome)
Set type: small molecule perturbation
Association: gene-small molecule perturbation associations by differential expression of gene following small molecule perturbation
Measurement: gene expression by L1000 assay

Increased expression (40):
- CASP2 (caspase 2)
- KDM5A (lysine demethylase 5A)
- HDGFL3 (HDGF like 3)
- MTA2 (metastasis associated 1 family member 2)
- ABHD6 (abhydrolase domain containing 6, acylglycerol lipase)
- TBXA2R (thromboxane A2 receptor)
- HBB (hemoglobin subunit beta)
- HBA1 (hemoglobin subunit alpha 1)
- MDM4 (MDM4 regulator of p53)
- NT5DC3 (5'-nucleotidase domain containing 3)
- TBX2 (T-box transcription factor 2)
- HNRNPL (heterogeneous nuclear ribonucleoprotein L)
- SSR3 (signal sequence receptor subunit 3)
- IFI6 (interferon alpha inducible protein 6)
- CNPY3 (canopy FGF signaling regulator 3)
- PRR7 (proline rich 7, synaptic)
- CHRFAM7A (CHRNA7 (exons 5-10) and FAM7A (exons A-E) fusion)
- LDAF1 (lipid droplet assembly factor 1)
- CEPT1 (choline/ethanolamine phosphotransferase 1)
- KIRREL1 (kirre like nephrin family adhesion molecule 1)
- EIF2S3 (eukaryotic translation initiation factor 2 subunit gamma)
- THRAP3 (thyroid hormone receptor associated protein 3)
- YTHDF1 (YTH N6-methyladenosine RNA binding protein F1)
- RNF115 (ring finger protein 115)
- TLN1 (talin 1)
- EIF5AL1 (eukaryotic translation initiation factor 5A like 1)
- MYOZ1 (myozenin 1)
- LY6G6F-LY6G6D (LY6G6F-LY6G6D readthrough)
- C5 (complement C5)
- WDR76 (WD repeat domain 76)
- HNRNPH1 (heterogeneous nuclear ribonucleoprotein H1)
- NUTF2 (nuclear transport factor 2)
- STAT2 (signal transducer and activator of transcription 2)
- PTPRS (protein tyrosine phosphatase receptor type S)
- ETV6 (ETS variant transcription factor 6)
- GRAP2 (GRB2 related adaptor protein 2)
- M6PR (mannose-6-phosphate receptor, cation dependent)
- GMEB1 (glucocorticoid modulatory element binding protein 1)
- HELLS (helicase, lymphoid specific)
- RNF25 (ring finger protein 25)

Decreased expression (18):
- KIF20A (kinesin family member 20A)
- BASP1 (brain abundant membrane attached signal protein 1)
- CRK (CRK proto-oncogene, adaptor protein)
- CIAPIN1 (cytokine induced apoptosis inhibitor 1)
- S100A8 (S100 calcium binding protein A8)
- RPS6KA1 (ribosomal protein S6 kinase A1)
- DSG2 (desmoglein 2)
- SLC25A46 (solute carrier family 25 member 46)
- CLPX (caseinolytic mitochondrial matrix peptidase chaperone subunit X)
- DERA (deoxyribose-phosphate aldolase)
- MTERF3 (mitochondrial transcription termination factor 3)
- PCCB (propionyl-CoA carboxylase subunit beta)
- FPGS (folylpolyglutamate synthase)
- NGRN (neugrin, neurite outgrowth associated)
- CDK5RAP2 (CDK5 regulatory subunit associated protein 2)
- BTK (Bruton tyrosine kinase)
- DHRS9 (dehydrogenase/reductase 9)
- FBXO21 (F-box protein 21)
